Organism: Homo sapiens
Source: Harmonizome dataset LINCS L1000 CMAP Chemical Perturbation Consensus Signatures
Set type: small molecule perturbation
Association: gene-small molecule associations by differential expression of gene following small molecule perturbation
Measurement: gene expression by L1000 assay

Increased expression (278):
PEF1 EYA3 NR1H3 CCR5 TBCB MAGEA12 LUZP2 PCDHA2 ANAPC13 CCR2 MSRB1 ARL3 ZNF302 TNFAIP1 MAGEA3 KDM8 RARS1 DLGAP1 FKBP15 NAP1L3 ABCA11P SRRM1 NDUFS4 GDI2 MAGEA8
PFN1 PLCB4 SLC4A1AP IFNA6 NXF2 POU4F2 TAS2R14 ACOT13 NDUFB2 RALB SEM1 SELP PRPSAP2 SCARF1 ITFG1 GABRG2 HAUS5 CXCL9 HTN1 PSMB3 ELOB TRIM27 TTC33 CXCL11 APIP
GLMN TFEC LASP1 HES1 PUM1 FADD RFX3 CEP41 PDCD5 SYCP1 RPS10 MSL1 TCEAL9 KIAA0586 PSMB6 WASHC5 RPAP3 CCL19 FNTA PRPF38B TMEM186 LUM DPY19L2P2 SPAG7 FAM32A
SIRPG CPA3 HOXB3 ACKR2 FAM50B GIGYF2 UBE2J1 H2AZ1 HTN3 EIF3K INA PHF21A CFAP74 LOC100130331 SCGN FAIM MRPL39 CDKN1B MSH3 MRPL22 ZNF292 ASXL2 RASA4 RIPOR2 DNASE2B
DR1 NEU3 BPTF BTN2A1 GP6 MXRA8 SIK2 GIMAP5 PHOX2A MYO7A CDK12 TRDMT1 CYTIP BEX1 UBE2I PDHX TSR3 COL15A1 MEOX1 SLC2A3 ZNF232 NUMB COMMD9 AIM2 IAPP
RAB28 ITPR1 RELN TXNL4B PDHB DGCR11 COX10 EIPR1 SNRNP40 NUP205 SEMG2 HDHD5 RERGL ECM2 ALX1 ZMYND11 BRD8 ZNF154 IFT22 PGGT1B SEC61G ZNF426 IL7 GNRHR PSMD8
PMF1 GSE1 SSX1 CXCL10 GNPDA1 FEZ2 SSR2 BTN3A2 LRP6 RAB1B GORASP1 THUMPD1 IGSF6 LINC00339 BTN2A2 CXCR6 MROH9 MICU1 MFAP3 TCEAL2 H2BC3 IDO1 TCEA2 BBIP1 KCNJ14
OR52A1 UPF2 ZNF155 WASHC3 CAPN7 FPR2 NSA2 NR3C2 MMACHC PKD1 SERTAD3 APOBEC1 ZNF493 ATXN2 RPA3 CUL4A ZNF345 PID1 SRSF4 MACROH2A1 RSL1D1 POLR2C GBP1 MMP12 GLRB
IRAK3 TSC2 NF1 SDAD1 DCTN6 HERC3 MBD4 PSMA5 NECAP2 ST3GAL5 PSMB2 MAGEA10 PPP1R12A CDC123 HTR2C DGKB TBXT MANEA ZNF140 RBM5 PSME3IP1 CLEC4A PRR16 CYLC1 PARL
GIMAP4 ARL6IP5 PNISR APOL1 MARK1 ASPH JUNB GREM1 TNC SYNRG PLSCR4 TMEM43 MYLK CEP97 WBP1L EPPIN OLAH SULF1 RPH3AL RBM42 ANKRD55 VIPR2 ATP6V1B2 NIN CEP170
ACOX2 GP1BA IFNA16 DICER1 ITGB3 DKK3 FTSJ1 TBC1D19 SIRAL2 IMPG1 POLR3B MCM2 WASF3 SH3GLB1 ALDH18A1 ETV1 TPX2 PPWD1 PIK3C3 SAMSN1 TAF7 UPF3A TRIT1 HMGCL SNAP91
SH3GL2 ATP5MC2 BEND5

Decreased expression (286):
TMSB10, RPIA, TPSD1, RBM38, EPB42, TSPO2, EEF1A1, OPLAH, FNDC8, RNASET2, SCNN1B, KLK11, DNASE1L2, LCN1, GRK1, GUCY1B2, LGALS3, SMPD2, IFNW1, AVP, CC2D1A, ADIPOR1, PLLP, PRSS50, USP4,
GFOD1, S1PR5, ADGRB1, OXCT2, KLK10, PVT1, PIN1P1, FRAS1, MXRA7, CCDC70, NR2E1, CLOCK, SLC6A4, HSF4, DHX34, LINC03124, OR1A2, DCAF4, EZR, TRAPPC9, DOK3, MIPEP, KAZN, PPP6C, PRRG2,
EXPH5, RGS6, KCNK7, AHSP, WNT7A, NEK3, CLDN18, MSLN, PHKG1, RNF123, GDPD3, BCAS3, RNF216, FRMD4A, NPPC, SYK, IDUA, HAND2, CDS1, SH3GLB2, ALX3, TMEM59L, EPB41L4A, COX5A, CLN6,
FOXJ3, ST6GALNAC4, TBX4, HROB, ATOSB, ATP4A, TOP6BL, ENDOG, GRK4, HSPA2, ABCA5, ANO10, LIM2, LTK, DBNDD1, JPH2, TRAK2, PHF11, SLC16A3, SLC7A1, PGM5, EPN1, TRPM8, DISC1, NECAB3,
SLC1A5, MAP3K10, TMEM74B, PCDHA10, MAOB, ECM1, FKBP1B, ICAM5, DOC2A, KLK12, TM4SF5, XPO4, APOC2, ASCC2, PDIA2, S100G, OVOL1, FGF18, ZNF787, DNAH17, MTRR, MAGT1, PITX3, CCDC33, TACR3,
ACTL8, BEST1, KLK14, FZD8, PARD6B, DPM2, FOLR3, HLA-A, YIPF6, MAST4, OSBPL7, RUNX3, GRIA1, TMEM8B, SYTL2, HBQ1, SLC6A8, SLC12A9, RHBDD3, SERPINA3, SPI1, CNTN2, ST3GAL4, SOX21, NEDD4L,
TPPP3, FZD9, TP73, ENTPD5, ZNF358, CCNJ, MMP17, ATP6V0B, FKBP8, TGFA, AGO2, NEDD9, TST, ADAP1, EMX1, ZFP36L1, STARD7, PPIL6, ECHDC2, TRAF2, GRID2, GMPR, WNT11, PRKX, UNC93B1,
TDRKH, CRCT1, CD70, NAA16, FAM53B, COLGALT1, MAP3K3, MLN, TP53TG1, MICB, ARHGAP4, ZNF606, ATP6V1B1, FABP7, KRI1, KCTD17, LOC283683, NMU, TSSK1B, MTDH, CD19, EMX2, ZNF211, FBXO9, HTR1D,
ACSL3, MARK2, NCK2, COLQ, CORO7, HSD17B2, HMOX1, ITGA9, ABCC2, ARSD, SLC68A1, ALOX15B, GJA3, ERVMER34-1, CD79A, TSKS, SCRT1, GCM1, PTDSS2, SH3YL1, SMOX, TEX264, MICALL2, ARL8B, ATP2C2,
ASB6, SLC9A2, KCNE1, ERMP1, IDH3G, KCNQ4, ARSA, NPFFR1, MAPKBP1, MGAT3, POU3F3, EIF2AK2, MICA, NSMF, SHB, NTSR1, DCAF11, PIP5K1B, ZMPSTE24, GOLGA2P5, EIF2AK3, HEYL, MOB3B, KANK3, GUK1,
GIPR, KLHL25, DKK4, TLX3, SDC1, DPF1, KCNQ2, TSSK2, UBOX5, CLSTN2, VGLL1, PACS2, FOXN1, CACNA1E, PRDM8, RPL37A, EFNA2, PDYN, TIMM44, CTNND2, AGER, LFNG, NTN1, BCAS4, CCL1,
VWA7, PPP1R3C, POLDIP2, IFI27, ALAS2, SLC4A3, SYNGR4, NPAS1, SPAM1, LHX5, MTERF3

Gene set: BRD-K74767736
